Gene set: CPC006 HCC15 6H-sirolimus-10.0
Species: Homo sapiens
Database: Enrichr library LINCS L1000 Chem Pert
Set type: genes differentially expressed after treatment with a drug or compound
Resource: https://clue.io/

Up-regulated or higher (68):
VEGFA, PPP2R5B, RNASEH2A, BTBD2, TLL2, COMMD4, FOXC2, DNAJC6, RELB, NPBWR2, FBXO21, NRG1, CCNC, NVL, TALDO1, IGHM, JAG2, RABEPK, PMP22, OR2J3, PGGT1B, ATP6V0A1, MOG, TANC2, ZWINT,
EPS8, CEP76, SLC30A3, OR7A5, MACO1, RPA2, TDRD3, ATP2C1, BTF3P11, DSN1, MAP7D1, LBP, CUL5, INO80B, AP1S1, MAU2, ZNF646, C5, FERMT2, HLA-DRA, WASHC3, SIGLEC8, SFI1, DDX31, ARID4B,
CNOT4, INF2, CROCC, MAP4K5, PTGDR, PPP1R9A, INTS9, CRB1, CHML, IGSF3, IL17RC, ANK1, APMAP, PLPBP, IGF1R, TRIM13, CASP6, PIGF

Down-regulated or lower (37):
- ABCC6 (ATP binding cassette subfamily C member 6)
- ACYP2 (acylphosphatase 2)
- AGL (amylo-alpha-1,6-glucosidase and 4-alpha-glucanotransferase)
- AP1M2 (adaptor related protein complex 1 subunit mu 2)
- API5 (apoptosis inhibitor 5)
- ATXN7L1 (ataxin 7 like 1)
- BABAM2 (BRISC and BRCA1 A complex member 2)
- BCAT1 (branched chain amino acid transaminase 1)
- BCKDK (branched chain keto acid dehydrogenase kinase)
- C2 (complement C2)
- CCL13 (C-C motif chemokine ligand 13)
- CCND3 (cyclin D3)
- CCNF (cyclin F)
- CCNH (cyclin H)
- CEP68 (centrosomal protein 68)
- CHAT (choline O-acetyltransferase)
- CLINT1 (clathrin interactor 1)
- CLU (clusterin)
- COX7C (cytochrome c oxidase subunit 7C)
- CTBP2 (C-terminal binding protein 2)
- DUSP4 (dual specificity phosphatase 4)
- ENSA (endosulfine alpha)
- ETS2 (ETS proto-oncogene 2, transcription factor)
- FANCI (FA complementation group I)
- GAP43 (growth associated protein 43)
- GAS2 (growth arrest specific 2)
- GNG11 (G protein subunit gamma 11)
- GPAA1 (glycosylphosphatidylinositol anchor attachment 1)
- HCG4 (HLA complex group 4)
- MIA2 (MIA SH3 domain ER export factor 2)
- MPZL1 (myelin protein zero like 1)
- RETREG2 (reticulophagy regulator family member 2)
- SMC4 (structural maintenance of chromosomes 4)
- TATDN2 (TatD DNase domain containing 2)
- TP53BP2 (tumor protein p53 binding protein 2)
- TSPAN3 (tetraspanin 3)
- ZSCAN12 (zinc finger and SCAN domain containing 12)
